# CRCGN009_HEPG2_24H:K12

Organism: Homo sapiens
Source: Harmonizome dataset Carcinogenome Chemical Perturbation Carcinogenicity Signatures
Set type: small molecule perturbation
Association: gene-small molecule perturbation associations by differential expression of gene following small molecule perturbation
Measurement: gene expression by L1000 assay

vorinostat 0.63 um perturbation at 24 h in HEPG2 (Carcinogenome)

Increased expression (151):
UBE2L6, CBR1, FOXO4, DNM1, PNKP, CDPF1, MYLK, TIMP2, MVP, TBPL1, ALDOC, MYC, LGMN, MLLT11, PLA2G15, ST3GAL5, POLD4, CORO1A, NUCB2, STXBP1, DUSP6, GNAI2, TCEA2, PTPN12, ANO10,
HERC6, CCP110, ABHD4, RAB11FIP1, VPS28, STIMATE, CXCL2, PSMB8, IER3, BMP4, SKIC2, DENND2D, PMM2, TMEM50A, ADGRG1, INPP4B, CHMP6, STXBP2, PRR15L, STX1A, AARS1, ABHD6, VAT1, RPS6KA1, CYB561,
ARFIP2, TWF2, BNIP3L, TUBB6, TNFRSF21, NCOA3, LCN2, LSR, PLS1, ICAM1, TXNRD1, NPDC1, SCYL3, XPNPEP1, PRCP, CGRRF1, COG7, CARMIL1, TRAPPC6A, SATB1, PLPP6, H2BC12, FAT1, RRS1, UBQLN2,
SLC35A1, EGR1, TAC4, SFXN3, KIF5C, CYCS, DFFA, DIPK1A, BAMBI, VGLL4, PLSCR4, PDGFRB, ACP5, PTK2, BBC3, PRKCD, INTS3, KDM5A, LOC127933115, IFI6, EPHX1, ADGRE5, MTMR11, IGF1R, GARRE1,
CEBPZ, MAPT, ACVR1, OBP2B, USP6NL, MTMR6, TRIB1, RSU1, BAX, AKAP8, TNFSF12, RFNG, AMDHD2, TLE6, PECR, CNPY4, HSD17B11, RNF13, STUB1, TM9SF2, PLSCR1, VEGFC, GPR162, PSMA5, EPN2,
ABCB6, CTSB, SETD3, CCNA1, CYTH1, H2AC6, IFI35, ADAM10, NME7, KIFC3, DHPS, ZBTB22, MBOAT7, ID2, RNF167, TGFBR2, COL1A1, TMCO1, DOK4, APBB1, PSME1, RUVBL1, IGFALS, DACH1, TNFSF10,
GLRX

Decreased expression (169):
CD320 ADI1 FAIM SLC5A6 LDHD CASP7 TCTN1 GLOD4 PSMG1 ISOC1 CNDP2 SUV39H1 LSM6 ATF5 TCERG1 SCCPDH DNM1L GNAS STAP2 SACM1L RPIA KEAP1 GTPBP8 CRELD2 NFKBIA
LRRC41 PGM1 TMEM109 NUP85 TLCD3A CDK1 SPAG7 ST6GALNAC2 STAMBP CSK ACAA1 CCNA2 OXA1L CDC20 MELK CDC25B TATDN2 SOAT2 PLOD3 RRAGA DCK CHEK1 HADH GALE GADD45A
MSRA AURKA RPS4Y1 ITGAE PLK1 ILKAP DEPDC1 THOC1 PCNA LOC124907782 CDK4 MYBL2 CDC25A NRIP1 UGT2B17 PROS1 LRIG1 CASP3 SPAG4 BUB1B ECH1 POLE NNT CPNE3 PLEKHJ1
KRT13 CASC3 ICAM3 ZBTB35 SLC35B1 POLR1A TNIP2 TERT ACOT2 TOMM34 CDT1 FBXO7 CBFA2T3 ZW10 PPCS PPP2R3C PPIE MAP4K4 PPIC NR2F6 FOXM1 ZNF232 BIRC5 NUP88 MRPL18
IGHMBP2 SLC25A13 EGF MRPL39 TTC19 E2F1 POLR2I FANCC DCTD XRCC3 LMF2 MIS18A TYK2 CENPA GYS1 PUF60 PAXBP1 EXO1 SERPINA4 PCBD1 MTARC1 AFM SLC35E2B NDUFS3 SHMT1
CLK4 MCM5 SCUBE2 BCL7B CPT1B PCCB VRK2 ZNF721 GTSE1 SPRR1A SERTAD2 NSDHL RPS6KA6 CDK7 SRSF4 RAD54L TOR1A PEX13 UBE2G1 NDUFB4 LYRM1 CRYZ DONSON KCNMB1 CPSF7
KLHL21 PHF10 ZFY EAPP TMEM97 NRTN PARP1 SNX11 RYR3 MORC4 ECEL1 HMGN2 ERBB2 NVL LGALS7B DERA POLA2 WASF2 HRAS
